Organism: Homo sapiens
Source: CM4AI KOLF21J CRISPRi Gene Perturbation Atlas, Harmonizome

Up-regulated genes (214):
IFIT1B, MS4A6E, ITGBL1, GPRC5D, IFRD1, ACY3, ANKRD9, CLDN9, TAS2R46, FAM90A24, CLEC9A, TEX26, PLCZ1, RORA, LRRC14B, CPSF4L, ZFP3, C9orf153, TRPC7, IGSF5, CCR7, PTPN2, EYA1, CD5L, PDCD6,
LIX1, CFHR5, KIAA1755, ZSCAN4, NHERF4, SLC15A1, SCEL, APOBEC4, BTBD16, AVPR1B, PADI4, NPPB, SMLR1, LRRC24, WDR13, CLDN5, OCM, IL17REL, MS4A1, CCDC190, PGC, LHX2, KLRF1, POU2AF1, GREM1,
RGS13, CIMAP1C, MR1, EIF3B, ACKR4, POPDC2, WFDC5, CPB1, KCNF1, CFAP410, DPY19L4, NRAP, C6orf62, JOSD2, CIMIP2C, HEATR9, DUOXA1, KIF3A, CD160, TEX12, EOMES, LRRC31, RSAD2, MLN, SKOR2,
CSF3, KCNMB4, ZC3H11B, LCT, NPHS2, ZNF563, C17orf113, PHB2, ANO4, TRAPPC12, C9, RDH5, EZHIP, NLK, BCL2L11, FABP2, C2CD4A, GNGT2, GJA5, IL9R, NGB, DOCK11, DNAH14, LHPP, ANKRD65,
INHBB, ANXA13, ITGB6, CAPSL, SPATA4, NEUROG3, ITGA10, CDC42, NPR3, UBALD2, TNFSF14, TCERG1, GREP1, PPY, PPP1R15B, AKR1C2, PTPN18, CUL2, F2RL3, UTS2B, NDST4, NT5DC4, TSPAN12, CX3CL1, ADPRH,
NLRP14, NCKAP1L, HGFAC, TMEM52B, C8orf48, PTPN22, OR2B6, PAG1, KIF16B, STARD6, PIP5K1C, TSPYL6, TNFRSF6B, VIT, LY6S, MUC5B, PRSS55, B3GNT8, ARHGDIB, ABCC12, CD80, PDE6C, SLC36A2, OR51B2, EPHB3,
HSD3B2, TGM1, ROBO1, LRIT3, UBA5, SLC6A13, KCNE4, ADRM1, SLC22A7, RPS6KA4, CASQ2, CD3D, LGALS12, OTP, CCL27, TGM3, ZNF831, SHBG, PAX8, OSBP, VOPP1, KIAA1958, UCP1, NFU1, MAD2L1BP,
XCR1, PCNX4, MAL, FUT6, STOML3, PROX2, TMEM86A, CCDC6, MAGED4, PLET1, SYCP2, GPT, AMER3, EPCAM, SGCA, RSPH10B2, PCDHGB5, SLC40A1, OR4P4, ERLEC1, TMEM64, OR1L6, IFT172, TECRL, TGM6,
PCDHA2, NTN5, SLC22A13, FGR, ZNF816, SLX1B, EPHX1, GK3, LRTM2, PRM1, FABP7, FSD2, ADRA2A, MYOG

Silenced gene: SH2B1
